Organism: Homo sapiens
Source: Enrichr library LINCS L1000 Chem Pert
Set type: genes differentially expressed after treatment with a drug or compound
Resource: https://clue.io/

Up-regulated or higher (113):
AKAP8, AGT, GALNT6, SELENOP, CD93, H1-2, SYBU, CCN2, LOC339290, CXCL8, WT1, MT1F, ABHD4, GPNMB, PDZD2, SPRY1, MT1H, ADGRL2, MXRA7, SCAND1, MT1E, RNF128, ERBB4, PEG3, AKAP8L,
IDS, MXRA5, CCL20, RSL1D1, BMP2, PER2, EXOSC4, HLA-DRA, MAP2, MAFB, CHI3L1, TPD52, SERPINF1, CHERP, NR3C1, IFRD2, LGALS3, AHSG, GUCY1B1, INSR, PCBP2, CFB, GOLGA8B, LST1, ARMCX1,
ELL2, AZU1, APOB, UBR7, C3, ENPP2, HP, TSPAN7, CPE, CD74, RARRES2, JMJD6, KCNJ8, PHLPP1, ZNF91, ESR1, DST, SLC39A6, COL11A1, ORM1, AMBP, JMJD1C, TF, CADM1, APOC2,
IGFBP3, H2BC5, ASPN, LOX, TRPS1, CDC50B, MIR22HG, PTHLH, FCER1G, TIMP3, SAMD4A, NSG1, TPP1, MOAP1, RAP2C, BTG3, RGS5, SCG5, RPL31, SPRY2, HPSE, PPP2R2B, SMYD3, PLVAP, SOD2,
ALB, TMEM259, IGF2BP2, CHN1, OGT, GOLGA8A, TYROBP, DUSP2, VEGFA, CXCL9, EIF2AK3, EREG, SEPTIN4

Down-regulated or lower (117):
- ADGRG6 (adhesion G protein-coupled receptor G6)
- AKR1B10 (aldo-keto reductase family 1 member B10)
- AKR1C1 (aldo-keto reductase family 1 member C1)
- AKR1C2 (aldo-keto reductase family 1 member C2)
- ALCAM (activated leukocyte cell adhesion molecule)
- ALDH1A2 (aldehyde dehydrogenase 1 family member A2)
- AMIGO2 (adhesion molecule with Ig like domain 2)
- ANXA1 (annexin A1)
- ANXA3 (annexin A3)
- APOBEC3B (apolipoprotein B mRNA editing enzyme catalytic subunit 3B)
- AQP3 (aquaporin 3 (Gill blood group))
- ATP1B1 (ATPase Na+/K+ transporting subunit beta 1)
- AURKA (aurora kinase A)
- BTN3A2 (butyrophilin subfamily 3 member A2)
- CALM1 (calmodulin 1)
- CCNB2 (cyclin B2)
- CCT4 (chaperonin containing TCP1 subunit 4)
- CCT7 (chaperonin containing TCP1 subunit 7)
- CD24 (CD24 molecule)
- CD58 (CD58 molecule)
- CD69 (CD69 molecule)
- CDC20 (cell division cycle 20)
- CDC25B (cell division cycle 25B)
- CEACAM6 (CEA cell adhesion molecule 6)
- CENPA (centromere protein A)
- CLTA (clathrin light chain A)
- COTL1 (coactosin like F-actin binding protein 1)
- CSE1L (chromosome segregation 1 like)
- CSRP1 (cysteine and glycine rich protein 1)
- DCN (decorin)
- DYNLT1 (dynein light chain Tctex-type 1)
- EIF5A (eukaryotic translation initiation factor 5A)
- ELF3 (E74 like ETS transcription factor 3)
- ELF5 (E74 like ETS transcription factor 5)
- ENO1 (enolase 1)
- ERBB2 (erb-b2 receptor tyrosine kinase 2)
- FGFR2 (fibroblast growth factor receptor 2)
- FXYD5 (FXYD domain containing ion transport regulator 5)
- FZD7 (frizzled class receptor 7)
- G3BP1 (G3BP stress granule assembly factor 1)
- GABRP (gamma-aminobutyric acid type A receptor subunit pi)
- GALE (UDP-galactose-4-epimerase)
- GDI2 (GDP dissociation inhibitor 2)
- GTF2A2 (general transcription factor IIA subunit 2)
- H2AZ2 (H2A.Z variant histone 2)
- HAPLN1 (hyaluronan and proteoglycan link protein 1)
- HMMR (hyaluronan mediated motility receptor)
- HOXB7 (homeobox B7)
- HOXC6 (homeobox C6)
- HPGD (15-hydroxyprostaglandin dehydrogenase)
- HSPA1A (heat shock protein family A (Hsp70) member 1A)
- HSPA8 (heat shock protein family A (Hsp70) member 8)
- HSPB1 (heat shock protein family B (small) member 1)
- IDH1 (isocitrate dehydrogenase (NADP(+)) 1)
- IGFBP4 (insulin like growth factor binding protein 4)
- IGFBP6 (insulin like growth factor binding protein 6)
- IGSF3 (immunoglobulin superfamily member 3)
- ITGA5 (integrin subunit alpha 5)
- KARS1 (lysyl-tRNA synthetase 1)
- KAZN (kazrin, periplakin interacting protein)
- KIF20A (kinesin family member 20A)
- KRT17 (keratin 17)
- KRT18 (keratin 18)
- LAPTM4B (lysosomal protein transmembrane 4 beta)
- LBR (lamin B receptor)
- LCN2 (lipocalin 2)
- LTF (lactotransferrin)
- MALL (mal, T cell differentiation protein like)
- MGP (matrix Gla protein)
- MMP7 (matrix metallopeptidase 7)
- MSMB (microseminoprotein beta)
- MTHFD2 (methylenetetrahydrofolate dehydrogenase (NADP+ dependent) 2, methenyltetrahydrofolate cyclohydrolase)
- NEK2 (NIMA related kinase 2)
- NIT2 (nitrilase family member 2)
- NMI (N-myc and STAT interactor)
- NNMT (nicotinamide N-methyltransferase)
- NPR3 (natriuretic peptide receptor 3)
- NQO1 (NAD(P)H quinone dehydrogenase 1)
- NUCKS1 (nuclear casein kinase and cyclin dependent kinase substrate 1)
- PCNA (proliferating cell nuclear antigen)
- PFKP (phosphofructokinase, platelet)
- PGD (phosphogluconate dehydrogenase)
- PLK1 (polo like kinase 1)
- PPIE (peptidylprolyl isomerase E)
- PROM1 (prominin 1)
- PSMA4 (proteasome 20S subunit alpha 4)
- PSMA7 (proteasome 20S subunit alpha 7)
- PSMB7 (proteasome 20S subunit beta 7)
- PSMB8 (proteasome 20S subunit beta 8)
- PSMG1 (proteasome assembly chaperone 1)
- PWP1 (PWP1 homolog, endonuclein)
- RAD23B (RAD23 nucleotide excision repair protein B)
- RARRES1 (retinoic acid receptor responder 1)
- S100A11 (S100 calcium binding protein A11)
- S100A7 (S100 calcium binding protein A7)
- SDC1 (syndecan 1)
- SERPINB6 (serpin family B member 6)
- SLC16A3 (solute carrier family 16 member 3)
- SPINT2 (serine peptidase inhibitor, Kunitz type 2)
- TACSTD2 (tumor associated calcium signal transducer 2)
- TAGLN2 (transgelin 2)
- TBC1D4 (TBC1 domain family member 4)
- TIPARP (TCDD inducible poly(ADP-ribose) polymerase)
- TMEM47 (transmembrane protein 47)
- TMPRSS2 (transmembrane serine protease 2)
- TOP2A (DNA topoisomerase II alpha)
- TPM1 (tropomyosin 1)
- TRIM16 (tripartite motif containing 16)
- TUBB3 (tubulin beta 3 class III)
- TUBB4B (tubulin beta 4B class IVb)
- TXN (thioredoxin)
- TXNIP (thioredoxin interacting protein)
- TXNRD1 (thioredoxin reductase 1)
- UQCRC2 (ubiquinol-cytochrome c reductase core protein 2)
- VAPB (VAMP associated protein B and C)
- VCP (valosin containing protein)
- YBX3 (Y-box binding protein 3)

Gene list: LJP006 BT20 24H-A443654-1.11
